Set: CPC004 HCC515 6H-simvastatin-10.0
Species: Homo sapiens
Database: Enrichr library LINCS L1000 Chem Pert
Set type: genes differentially expressed after treatment with a drug or compound
Resource: https://clue.io/

Up-regulated or higher (72):
TBC1D1, IL13RA1, C2orf68, ZNF33B, YME1L1, FGFR4, NPDC1, INTS9, P2RY2, MARS1, MELK, LSM14A, MLEC, HUNK, OSBPL7, ZWINT, CHAC1, EI24, ATP1B1, CASKIN2, L1CAM, COPS7B, HDC, PTPN13, ITGB1BP1,
BNIP3, FSD1, ITGA2B, BICD2, CAD, POLR2I, ACAA2, PHKA1, GJB3, GABPB1, MYCBP2, NOX1, NAV2, ZWILCH, SERPINA6, ITGA4, ZNF335, HUS1, PGAM1, KDM4B, INO80B, HEMK1, HSPH1, CERK, SOS2,
SMYD3, TAPBPL, NCR1, CTNNA3, KTN1, CXCR5, CDH3, WASHC3, DKFZP434A062, PATJ, BNC2, BTBD2, ADAMTS8, MDN1, ABI2, GCLC, NPRL3, TRIM13, MAPK1IP1L, RPS6KB1, CLCNKB, HTR3A

Down-regulated or lower (25):
- AKR7A2 (aldo-keto reductase family 7 member A2)
- ASGR2 (asialoglycoprotein receptor 2)
- ATP2B4 (ATPase plasma membrane Ca2+ transporting 4)
- ATP6V0A2 (ATPase H+ transporting V0 subunit a2)
- BAHD1 (bromo adjacent homology domain containing 1)
- CD164 (CD164 molecule)
- CHKA (choline kinase alpha)
- CIB2 (calcium and integrin binding family member 2)
- COPE (coat protein complex I subunit epsilon)
- CREBZF (CREB/ATF bZIP transcription factor)
- ERBB2 (erb-b2 receptor tyrosine kinase 2)
- HCG4B (HLA complex group 4B)
- HLA-DMA (major histocompatibility complex, class II, DM alpha)
- KDSR (3-ketodihydrosphingosine reductase)
- MYDGF (myeloid derived growth factor)
- WDR26 (WD repeat domain 26)
- ZNF839 (zinc finger protein 839)
- ZNF93 (zinc finger protein 93)
- ZNHIT1 (zinc finger HIT-type containing 1)
- ZPBP (zona pellucida binding protein)
- ZRSR2 (zinc finger CCCH-type, RNA binding motif and serine/arginine rich 2)
- ZSCAN12 (zinc finger and SCAN domain containing 12)
- ZSCAN16 (zinc finger and SCAN domain containing 16)
- ZYX (zyxin)
- ZZEF1 (zinc finger ZZ-type and EF-hand domain containing 1)
